Organism: Homo sapiens
Source: Harmonizome dataset DeepCoverMOA Drug Mechanisms of Action
Set type: drug perturbation
Association: gene-small molecule associations by differential expression of gene following small molecule perturbation
Measurement: protein expression by mass spectrometry

High expression (99):
- HMCN1 (hemicentin 1)
- DEPDC7 (DEP domain containing 7)
- SLC41A3 (solute carrier family 41 member 3)
- C7 (complement C7)
- SOX4 (SRY-box transcription factor 4)
- NR4A2 (nuclear receptor subfamily 4 group A member 2)
- PLIN2 (perilipin 2)
- TMUB1 (transmembrane and ubiquitin like domain containing 1)
- COL6A3 (collagen type VI alpha 3 chain)
- NEK2 (NIMA related kinase 2)
- MT2A (metallothionein 2A)
- ADM (adrenomedullin)
- FOXC1 (forkhead box C1)
- DNAH6 (dynein axonemal heavy chain 6)
- ATG4D (autophagy related 4D cysteine peptidase)
- CILP2 (cartilage intermediate layer protein 2)
- MT1X (metallothionein 1X)
- AP5S1 (adaptor related protein complex 5 subunit sigma 1)
- ACTMAP (actin maturation protease)
- KMT2B (lysine methyltransferase 2B)
- NR4A1 (nuclear receptor subfamily 4 group A member 1)
- ABHD5 (abhydrolase domain containing 5, lysophosphatidic acid acyltransferase)
- TXNDC15 (thioredoxin domain containing 15)
- CYP24A1 (cytochrome P450 family 24 subfamily A member 1)
- SYCP1 (synaptonemal complex protein 1)
- ARHGAP42 (Rho GTPase activating protein 42)
- GDF15 (growth differentiation factor 15)
- PDLIM3 (PDZ and LIM domain 3)
- PRELID3B (PRELI domain containing 3B)
- HAPSTR1 (HUWE1 associated protein modifying stress responses)
- MYOM2 (myomesin 2)
- EMB (embigin)
- ROGDI (rogdi atypical leucine zipper)
- LYRM1 (LYR motif containing 1)
- MORC4 (MORC family CW-type zinc finger 4)
- MT1F (metallothionein 1F)
- LMX1B (LIM homeobox transcription factor 1 beta)
- FNIP1 (folliculin interacting protein 1)
- DHRS3 (dehydrogenase/reductase 3)
- PGPEP1 (pyroglutamyl-peptidase I)
- FAM219B (family with sequence similarity 219 member B)
- UQCRFS1 (ubiquinol-cytochrome c reductase, Rieske iron-sulfur polypeptide 1)
- GRTP1 (growth hormone regulated TBC protein 1)
- PRELID1 (PRELI domain containing 1)
- NEO1 (neogenin 1)
- JOSD1 (Josephin domain containing 1)
- GTF2IRD1 (GTF2I repeat domain containing 1)
- CNTNAP1 (contactin associated protein 1)
- LTAP1 (lipid transport auxiliary protein 1)
- FAM241A (family with sequence similarity 241 member A)
- ATP9A (ATPase phospholipid transporting 9A)
- SLC25A33 (solute carrier family 25 member 33)
- SIPA1L2 (signal induced proliferation associated 1 like 2)
- HMBOX1 (homeobox containing 1)
- PRRX2 (paired related homeobox 2)
- B4GALNT1 (beta-1,4-N-acetyl-galactosaminyltransferase 1)
- PPP1R14C (protein phosphatase 1 regulatory inhibitor subunit 14C)
- LACC1 (laccase domain multifunctional purine nucleosidase 1)
- ZMAT3 (zinc finger matrin-type 3)
- FZD7 (frizzled class receptor 7)
- RFNG (RFNG O-fucosylpeptide 3-beta-N-acetylglucosaminyltransferase)
- GRK5 (G protein-coupled receptor kinase 5)
- ZNF724 (zinc finger protein 724)
- TP53 (tumor protein p53)
- ARL4D (ARF like GTPase 4D)
- ABHD17A (abhydrolase domain containing 17A, depalmitoylase)
- R3HDM4 (R3H domain containing 4)
- MEST (mesoderm specific transcript)
- MRPL18 (mitochondrial ribosomal protein L18)
- ZNF814 (zinc finger protein 814)
- SRD5A3 (steroid 5 alpha-reductase 3)
- MUL1 (mitochondrial E3 ubiquitin protein ligase 1)
- PHYH (phytanoyl-CoA 2-hydroxylase)
- EIF4G1 (eukaryotic translation initiation factor 4 gamma 1)
- MT1E (metallothionein 1E)
- ZNF319 (zinc finger protein 319)
- SMOX (spermine oxidase)
- TGFBR3 (transforming growth factor beta receptor 3)
- ABLIM3 (actin binding LIM protein family member 3)
- HBA1 (hemoglobin subunit alpha 1)
- NT5E (5'-nucleotidase ecto)
- SEMA3B (semaphorin 3B)
- NHSL1 (NHS like 1)
- APOOL (apolipoprotein O like)
- FBXL8 (F-box and leucine rich repeat protein 8)
- KCTD20 (potassium channel tetramerization domain containing 20)
- MED22 (mediator complex subunit 22)
- NR1H2 (nuclear receptor subfamily 1 group H member 2)
- SIDT2 (SID1 transmembrane family member 2)
- FMNL3 (formin like 3)
- MSX1 (msh homeobox 1)
- RPGR (retinitis pigmentosa GTPase regulator)
- COQ3 (coenzyme Q3, methyltransferase)
- CEMIP (cell migration inducing hyaluronidase 1)
- DEAF1 (DEAF1 transcription factor)
- AMOTL1 (angiomotin like 1)
- FOXRED2 (FAD dependent oxidoreductase domain containing 2)
- ABRACL (ABRA C-terminal like)
- TENT5A (terminal nucleotidyltransferase 5A)

Low expression (100):
KLHL23 NDFIP2 SEC14L1 DNAH12 TBC1D32 FDFT1 B9D1 TMX2 MSMO1 METTL22 SCD ARHGEF35 CPD EFCAB14 SLC71A2 TACSTD2 ALG3 DXO ABCC5 PPP1R2 HEMK2 HMGCS1 PCSK9 GALNT14 POLR1H
SLC39A3 CCDC57 STK16 SERINC1 GREB1 JUN SLC2A3 CHCHD4 SLC10A4 SLC30A3 CCDC158 TMEM63A IDI1 RNF126 SLC37A1 SQLE POMK DSTYK ZDHHC8 CRTC1 RMND5B ENO1 PAM EIF4EBP1 MYH2
VIM PAQR7 ENTPD7 RGS20 SLC6A6 CLDN3 ZNF729 STC2 TMEM9 MVK KPNA5 FAR1 UBE2G2 F8 ATP8B1 FADS1 PPP1R11 AXL KIZ BPTF ATP5IF1 F3 LMAN2 SC5D CPE
TICAM1 HERPUD1 GINM1 LRP1 CRIM1 TMEM67 TET2 SS18L1 IKBKG ZC3H10 LRRC28 DNPEP FBF1 ZNF320 AXIN2 ITPRIPL2 BLOC1S5 NIPA1 NRBF2 SFN TRHDE LDLR ACTL8 ANAPC11 TPK1

Gene set: BMS-5
Link: https://pubchem.ncbi.nlm.nih.gov/compound/56965901
